Set: K562 GIVINOSTAT 100NM 24H
Species: Homo sapiens
Database: Enrichr library Sciplex Drug Perturbation Signatures 2025
Set type: genes differentially expressed after treatment with a drug or compound
Resource: https://jaspar.elixir.no/

Up-regulated or higher (499):
PPCDC, DNAH14, TMEM108, SF3B5, PTPRF, VEZT, KRT8, CAVIN1, AFTPH, RAB11FIP1, RAB8B, KIF13A, MICAL2, LRRC4B, CLTCL1, PRKCA, IQGAP2, ANXA4, RPS24, ZFPM1, KYAT1, SORT1, HECTD4, PIGM, KDM5B,
BMAL2, CERS6, MPP2, EPS15, TUBA1A, SASH1, SLC25A17, BTAF1, MIA3, ZMYM2, ZBTB11, C1RL, PCMT1, COL18A1, HIP1, TFDP2, KRT18, ABR, TRIM27, FOXO3, PPP1R16B, CAMTA1, ERC1, LAMP2, ATP13A2,
MRPS33, BMPR2, CHCHD3, CORO2A, CBR4, PPARGC1B, KCNH8, POLR3G, ELAPOR2, SLAIN2, RPL23A, CDC42BPA, SLC25A42, FAM168A, LRRC8A, CCNI, ASXL2, RYBP, MAPRE2, SRGN, CTNND1, RPS16, ZNF398, EPB41, PCDHB16,
UBE3D, DYM, PDSS2, ATP8B2, MFSD12, FYB1, PKN1, RPL19, ZNF609, DMXL2, SQSTM1, CASK, RPLP0, BAZ2A, RERE, ADGRE2, LTBP1, ZFYVE28, GCLM, MPG, TMSB10, TPI1, GTSF1, PLEKHA8, PIGF,
INVS, SLC10A7, MARK2, PPP2R5C, CHKA, ADAMTS6, EXOC4, TGOLN2, KREMEN1, CHST11, CREB5, KTN1, CHORDC1, CCND3, AFF1, SPTAN1, MLXIP, SECISBP2L, HSPA4, VIM, TBCK, PICALM, NES, PPM1E, ZSWIM6,
BICD1, ACSL3, IL16, EGF, SCAND3, TMEM161B, XPR1, HIPK2, DAD1, GINM1, CD44, RACK1, FAM171A1, MAGI3, DLG1, RPL8, JUP, ITGAV, CTSD, TNIK, TTC3, MIMS2, EDEM3, PPP1R12A, TRPS1,
HLA-E, NR6A1, CCSER2, ALDH1A2, YIPF5, DAPK1, KMT2C, HPCAL1, SCG3, CLEC16A, FBXW7, INPP5F, TEX15, RPL13A, SDCCAG8, PRKN, ST6GAL1, ANTXR2, POGZ, SLCO2B1, RCOR1, SPAG9, EZR, UBE4A, MAP4K5,
HIBCH, FLT1, CYTH1, NUMB, ELF2, MAP7, TAF12, DMD, COL1A1, DGCR2, LTBP4, RAB6A, LDLRAD3, FTH1, OTUD5, GMDS, INTS2, IGF2R, SRPK2, SIPA1L3, SELENOI, CTSB, RIPOR3, UBE3C, SEC31A,
PRKACB, ST3GAL2, TNFRSF1B, RAPGEF2, RNF144A, PTK2, ARHGAP12, SLC20A1, CELF2, GYPB, SCAP, SCAPER, UBE2H, CALM2, NIPSNAP1, GAD1, ARHGEF3, ABHD2, TUBB6, AKIRIN1, AGAP1, ASPH, TMEM131L, IGF1R, RPS18,
RPL4, EPB41L2, PRDX1, ZNF425, RASSF3, COL6A3, CAMKMT, ADAMTS14, ZKSCAN1, PRKCB, PARD3B, HIVEP3, GNG7, MGST3, ANXA1, SDHB, HYCC1, HSPG2, DST, SH3GLB1, KIF21B, IL6ST, CATSPER2, PLD3, COPB2,
NAV1, TPM3, PRKCI, CNKSR3, PIK3CB, CR1L, FXR2, CD52, GPAT3, ARHGAP6, TXNRD1, SPRED2, NPAS1, EXOC6B, RBM19, COL26A1, UGDH, KCNH2, UBL4A, ANKRD27, SLC38A2, KHDRBS1, STON2, SEMA7A, UBR5,
SPRED1, CALU, ACTG1, CASS4, SMYD3, ARFIP1, WDR41, MOB1B, CDC14A, CTR9, HMGCL, HERC1, KIF1B, BHLHE40, BSG, TMEM135, PHC2, AGMO, CDH12, PRR16, TRIM37, PRELID2, TMEM65, RLF, TSPAN5,
ADGRL1, STRBP, MLF1, UBXN7, SRGAP2, PPM1H, NOSTRIN, MEF2C, CCDC57, ARRB1, FAM78A, ANGPT1, XIRP1, APBB2, RAB10, PPP1R3A, GMPR, MKNK1, COL4A5, EIF4G3, GALNT15, FN1, UHMK1, ARID5B, PROC,
COX6A1, GAPDH, STK4, TAFA2, CA8, BNIP3L, FBXL2, CFAP299, TMEM164, PRDM2, SLC2A13, ATP11A, BBLN, SYP, CREB3L2, WDPCP, AHCYL2, EPHB6, GALNT6, NPRL3, ECE1, ABCB9, LAPTM4B, LSR, NALF1,
STXBP5, PPIB, ETV6, CFAP161, LOC112694756, RPL18, MPZL1, RYR1, FOXK1, MTCL1, TANGO2, PSMA5, NME7, MYCBP2, RAD51B, VWDE, SFTPA2, SLC27A2, ADGRB3, ST8SIA6, SACK1A, RARS1, GLO1, EGLN1, ZNF367,
ITPR2, HBG1, TEAD1, APLP2, RELN, TLN1, COG5, CERS4, UBAC1, NMT2, RSU1, LPCAT2, FLNA, RALA, PIK3C2B, SNAP29, RPS19, PITRM1, GIGYF2, SCN9A, TIMP1, ANKLE2, RUNX1, JARID2, ACVR1,
NFIA, MYO1F, GALNT10, RABGAP1L, SLC2A1, AGPAT4, RPL28, MACO1, KRT19, VAV1, AGFG1, CPED1, CHCHD6, RALGPS2, CD81, SND1, ATP1B3, RNF168, CYRIB, TNFAIP8, TXNIP, POU2F1, KLHL13, RPL14, MAN1A2,
SCAF11, CSNK2A2, MYO1D, FOXP1, MACC1, OSBPL6, MAN1A1, LRP10, ATP6V0A1, THOC2, RSRP1, RPS12, UBE2E2, TWSG1, CALN1, EXOC3L2, ARHGAP15, ESYT2, HS2ST1, SFMBT2, LMBR1, PLCB1, DNM1, RICTOR, PHACTR2,
HBA2, IQSEC2, POM121C, GYPE, YWHAE, ASCC3, PEAK1, ATL2, FRYL, CHEK2, APAF1, DOCK2, KAZN, CPEB4, VMP1, COX5B, GSE1, RPL11, GATA1, KEL, SERTAD2, TRAPPC9, ELL2, PIKFYVE, MYO3B,
MBOAT2, TP63, CDK6, SORBS1, CCM2, SLC25A37, ZNF124, ZNF804A, SORCS1, PIK3C3, MYLIP, DNAJC6, EEF2, EBNA1BP2, CRPPA, PPP3CA, RPS8, RNF41, GTF2IRD1, RPL5, BMP2K, PKM, BLCAP, ADAMTSL4

Down-regulated or lower (499):
DNAJC7, GPBP1L1, LRP12, CDC27, NSMCE2, SEMA4B, CEP85L, ZNF326, CCDC91, PAXBP1, TNPO1, AK1, ELOVL5, VAPA, ETF1, MSI2, ZMYND8, DOCK8, PTGES2, MAP2K1, AATF, NFE2L2, ATXN10, ASH1L, SLC25A21,
DYRK1A, ANK1, NFATC2IP, RBM6, PARP1, RPL9, PKP4, DARS1, ZCCHC10, KIF5B, LIN28B, PSMD14, YARS1, ZC3H3, XPO1, CDK17, ST3GAL3, BLTP3A, MACF1, DTNBP1, ZNRF3, ZYG11A, DNAJC11, PPARD, TNPO3,
NAA15, BCAT1, TRAFD1, KPNB1, MTHFD1L, SMG5, SNX14, FNDC3B, RHEB, COMT, ARHGAP24, UPF3A, SUPT3H, PRNP, RBM15, NIPBL, POLR1A, MTDH, SET, PDIA4, HCFC1, HADHA, HSP90AB1, ARID1B, CDC45,
HSPD1, TRIM56, FANCI, HBG2, MRPL13, CDKAL1, SF3B3, LIN9, TUBB, BDP1, BAZ1A, LATS1, TNPO2, REEP3, PAIP2, TRA2A, KIAA0232, ENO1, ACTN4, FBXO42, TOP2A, DIS3L2, TPR, VTI1A, PSMD5,
WDR26, MARCHF6, NT5C3A, TRPC4AP, NDC1, RBM39, UVRAG, HDGF, DDX56, ATAD5, JAK2, MFSD2B, PUM1, PHTF1, PRRC2C, F2RL3, PTBP1, SIRT1, P4HA1, PCBD2, ASF1B, THRAP3, MAPKAP1, TMEM131, RPRD2,
TNRC18, EMP3, URI1, SNX8, NCOA2, MVD, MYO16, HSP90AA1, SIK3, PHYKPL, TIAM2, TMBIM6, SREK1, MYO18A, BPTF, ATXN7L1, USP42, LONP2, COASY, SUCLG2, NETO2, KNL1, RPL27A, ZNF207, PPP4R1,
ECPAS, NIBAN1, MARCHF7, FBXO11, BRCA1, RPS3, EGLN3, EZH2, STAT5B, GLG1, ANKRD11, HNRNPR, HMGCS1, YME1L1, ACOD1, PSMA1, SEPTIN6, DIAPH1, PHKB, THOC1, IGF2BP3, NFAT5, HNRNPA3, TRAP1, RTF1,
TCF25, RBBP6, EYA3, LYRM4, PTPN2, SSBP3, SLC7A1, AGO3, HP1BP3, UBR4, SOAT2, EEF1D, PRKDC, TTC17, INSIG1, GDA, CENPF, TAF15, PRAME, FGF13, CCDC138, PDIA6, DNM2, CDR2, ZNF638,
SCAF4, CAPZA1, SAMD4B, TGFB1, SMAD3, PDSS1, KCNQ5, SLTM, FASTKD1, KIF18B, MBNL1, TASOR2, TRIM24, CNTNAP2, USP32, CKAP5, ANLN, CEP135, PEX14, MYO18B, MACROD1, BCOR, DCAF6, GCLC, TPX2,
N4BP2L2, PAN3, CTDSPL2, PTPN7, TRIP11, UBE2J2, EIF2S3, SPPL2A, SREBF2, NPEPPS, NEMP1, UBN2, CAPRIN1, RAB3GAP2, CTNNA1, TRAK1, ATP2A2, PIP5K1A, ACACA, TAPBP, MGA, SS18, MKI67, BLM, CBX5,
NEDD4, NAP1L1, GALNT5, MCPH1, R3HDM1, WASL, ATAD2, LYRM7, CDK12, RHOBTB3, ZZZ3, SGMS1, PUS7, CLIC1, TFRC, TBL1XR1, ESYT1, AKAP11, NEMF, SMARCAD1, NOL9, CASC3, TAC4, SMARCC1, MED13,
GNAQ, SPG11, HBE1, WAC, ZFX, ZFPM2, CLIP1, PARP4, TMEM87A, CUL1, DDX17, TPGS2, OLA1, YWHAZ, RORA, MEIS2, IMMP2L, CUX1, ABL1, DRC8, SPATS2L, STRN, SLC19A1, SERBP1, NPM1,
PPP1R9B, ZMYM4, SLC5A3, ATXN2, PKN2, KPNA6, NCKAP1, ACSS2, SLC1A5, GTF3C1, NUSAP1, CEP350, COMMD10, TYW1, DNAJC5, SLC25A1, ZNF148, NUDC, STAU1, KLHDC10, RPLP1, SEC11A, GOLPH3, ACTR2, RCC1L,
CARS1, OGDH, MTOR, GPBP1, PHACTR4, SMIM44, PLCD1, JMJD1C, CANX, MED13L, NUP160, ADGRV1, GSPT1, WSB1, KANSL1, UBE2L3, PTP4A2, KAT6B, ORC5, REV3L, SRMS, ZCCHC7, ITCH, ZC3H7A, MKLN1,
BCLAF1, HMGA1, SCMH1, TTC7B, IGF2BP1, SIPA1L1, FNBP4, KAT6A, SATB2, ASPM, PPP3CC, ZEB2, BRCA2, QSER1, TCP1, NR3C1, CELF1, DHX15, PDIA3, TBL1X, KMT2E, TIMM23, TMC6, NKTR, RSF1,
FBXL13, PUM2, CTSC, SMC5, CEP192, SERPINA2, COP1, CHD9, HSPA9, MARCHF3, ZRANB2, SRPK1, STAT5A, FDPS, IP6K1, ZNF652, GRB10, GTF2I, SRSF4, PPIP5K2, PTPRA, PHF19, RAD23B, PHTF2, CASP8AP2,
USP34, ANP32B, CRKL, CHD4, COX8A, SCARB1, MUSK, CREBBP, GSTK1, UBTF, CLSPN, NBAS, HSP90B1, TAOK1, PDS5A, LDHA, HDAC4, PARN, RNASE3, ARID1A, SKA2, PRDM10, BRAF, ITFG1, MAP4,
ESRRB, TOP3B, ADAMTS3, SRRM1, ABCC4, UBN1, ZC3H7B, SLC38A1, SF3A3, SPPL3, PPIL2, CSE1L, INO80, ECI1, KDM2B, SON, ZNF518A, SLF1, WDR4, AGO2, PDE3B, PCSK6, ARFGEF1, TET1, FDFT1,
HSPA5, POLH, DIP2B, TCERG1, TRIP12, MTMR3, POLA2, ZNF785, FAM193A, BAZ2B, CLTC, XRCC4, DEAF1, DNMT3B, EIF4G1, HNRNPC, GFPT1, NCOA3, TMOD1, TAOK3, FAM168B, DUSP16, FNBP1, PCDH9, HECTD1,
IQGAP1, SCAF8, HEATR1, LDLR, ACIN1, SMARCA4, ARID2, KDM3B, LRP8, PACS1, KIF15, EFTUD2, SRRM2, FHIT, RARS2, HMGCR, PTH2R, PCNP, SFXN5, GNPDA1, FBXL20, AP2B1, SPTA1, METTL8
